# PTEN (DataSet_01_276)

Organism: Homo sapiens
Source: KnockTF
Method: differential expression after knockdown or knockout of a transcription factor or cofactor; direction is not given

Most changed genes, in the source's order (500):
DKK1, NBPF22P, SCG2, CHGB, COX20, S100A10, OVOL2, SERPINE2, PTEN, LAMB1, CDH10, SLIT2, VAMP8, GDF15, OSBPL10, HES6, GRIA2, KIF2C, SLC2A1, CD74, HIBCH, COBL, SLC2A3, FAM133A, CD58,
VGF, VIM, ATP6V0A1, SH3RF1, AHCYL1, APOBEC3B, C5, SCARNA13, ATP6V1E2, COL5A2, FCGRT, PIGF, JAG1, DDIT4, FOSB, RHOBTB3, SNX7, DPYD, PPM1M, COL3A1, COL14A1, DBNDD2, OXR1, NHSL3, PNCK,
FAM171B, PHTF1, SLC66A3, PCDH19, H2AC25, MMACHC, PDGFRL, STOM, LEPROT, POLD4, STIL, CHST2, MCFD2, LRRC41, MFSD6, NRCAM, DEPTOR, FCHO1, CHST13, ZYG11B, PTBP2, EIF3CL, H2AC18, MRPL37, MRPL33,
DUSP1, EPAS1, PRICKLE1, PRRG2, FOS, APOA2, CHCHD5, TRAPPC12, HBQ1, MSRB2, POMGNT1, PXDN, CRMP1, RCOR2, SNIP1, RABGGTB, MCUB, ISL1, RAB3IP, CYB561A3, SNORA12, NFE2L2, DHRS3, ALDOC, RAB31,
CLCF1, WDR19, NASP, SLC25A46, OCIAD2, SLC44A1, TRIM41, RSBN1, ITGB1BP1, RPS8, ZNF358, ISG20, TENT5A, NFIA, HMMR, ACY1, PFN4, TMEM116, ANTKMT, ICAM3, THUMPD2, NUDT7, TM2D2, RGL1, KTI12,
IAH1, SYNCRIP, PDLIM1, KLHDC9, MAP7, IQCN, DHX29, BTF3L4, COMMD1, LPIN1, CBX7, RDH14, CFD, MCRIP2, ARHGEF19, NIBAN1, TRAPPC6A, DGCR5, TRIM45, B2M, NUDT6, CLIC3, SLC35A3, LOC723972, KHDC1,
MAP3K20, ZNF860, KAZALD1, MOV10, TTF2, FOXD1, SNHG7, IMMP2L, DHDH, RAPGEF6, CPSF3, H2AC19, GSTO2, EXOSC8, HSD17B1, PYCARD, DMAP1, ZCWPW1, SF3B6, KIF1B, SPNS1, ARHGEF10, EPN3, MTA3, RBM20,
KIF2A, CAVIN1, SLC48A1, ARHGEF2, PCOLCE2, AP1M1, FSTL1, MAGOH, RNF220, QTGAL, ACP2, NOLC1, IFI27L1, YPEL5, ATPSCKMT, SATB2, ETV4, ST3GAL2, CREB3L4, TFPI2, WWC1, TMBIM4, PPP1R21, IGSF3, HPCAL1,
PPME1, RAD54L, USP24, LAMTOR2, APEH, ODC1, GFOD3P, TNFRSF19, UQCRHL, RPS23, SNORA61, PGM1, PCMTD1, KIF5C, PRDX1, SNORD16, PRPF38A, SPAG7, TMT1B, ACTR1B, NSUN4, MRPS27, HOXC8, ASGR1, DBNL,
AP3B1, CTNNAL1, DNAJC27, ADCY3, TMEM54, GGPS1, ATP6V0B, EOMES, AGBL5, DYNLT2B, ECHDC2, PLEKHO1, GCAT, BLMH, P3H1, VGLL4, SORT1, FAM149B1, SGCE, ATP5MC1, ASCC1, CFDP1, LRRC49, CMTR2, AKR1B1,
EIF2B3, UBE4B, PLOD1, H2AC20, LAMTOR5, ZNF365, RNY4, SFRP1, HECTD3, LRRC42, P4HA2, HLA-B, DOCK7, GRAMD1A, TMEM42, IRAK1, CEPT1, SLC27A2, SAT1, KLHL24, SNORD96A, ACP1, RAB10, HMGCL, FIBCD1,
TOE1, PES1, CACNB3, EIPR1, RNF144A, SOX18, VPREB3, MAP3K1, CPE, IPO11, NEMP1, SLCO2A1, IREB2, NCOA4, DPY30, ZRANB2, PSMB10, TMEM187, ABCC2, ZMYND15, HS1BP3, INPP1, KLF9, SCD, FEZ2,
CRIPT, PSME4, KCNK12, IQGAP1, NQO2, LOC729177, NAV1, SNHG6, FKBP1B, COX17, RTN1, NEU1, MTF2, UROD, FUBP1, PCK2, MGMT, PTGDS, PGLS, PGD, CIRBP, LIMCH1, RAB6B, GHDC, NDC1,
THAP10, KIAA2013, FOXN2, GPR137B, PRKD1, ARL2, ELOVL6, SLC6A16, FAM53C, SCARNA9, TMEM141, FGF9, STAT3, JAK1, P4HTM, JUN, SENP2, LOC388588, NT5M, FEM1C, ZNF467, SLC35E3, SMC6, PPP1R12A, EDC4,
EXTL2, ATXN7L2, PLEKHA8P1, HNRNPA3, IFI30, HDDC3, TAF12, TNFRSF25, SLC35B3, SH3D19, C1QL4, CTDSPL, ANAPC11, DESI2, NCOA1, RHOC, ZMPSTE24, WWC3, SNHG5, FST, PUM2, YBX1, NDUFS7, TWIST1, SLC5A6,
TPD52, SEMA3F, SSR1, MPV17, AP3S1, RLF, CPT2, JAM3, FPR1, COMMD10, ATP5PB, GLDC, NAB2, ACOT11, FAR1, TET1, SERBP1, LOC728855, VCF1, CKM, FNBP1L, PRR7, VESTAR, CMPK1, IGF2R,
WDR41, CRIP2, BARX1, ANGEL2, RPL13A, MESP1, HEMK2, IPO8, GNAI3, GIP, AUTS2, NELL2, H4C8, PELO, SMIM11, SLC35A4, MGAT1, MFN2, BNIP3L, ELMOD1, ATG4C, METRN, ASCC2, SOSTDC1, GSTM2,
E2F2, COX7A2L, NRIP1, DYNC2H1, TMEM44, WDR36, SRD5A1, TSPAN33, COASY, SH3PXD2B, RPL39L, IFITM3, ATP5ME, CDKL3, MIF4GD, HOXC6, UBXN2A, DKKL1, PPP3CB, MATN2, UQCRQ, TM7SF2, PDXP, SLC33A2, CDCA7,
CA11, PREPL, SLC30A7, CIBAR1, TENT2, MYB, NRDC, FGFR3, LYRM1, COX5B, PTMS, UROS, TJP3, THOC3, NFKBIA, PRMT2, RBP1, THBS3, YIPF4, H2BC21, NOC2L, B4GALT7, PNKP, LRRC40, RPS7,
KIFC2, CABLES1, TAFA3, SPRY1, GPN1, TMEM214, TAP1, H2AC6, GPAA1, IGFBP5, PFAS, CXXC5, FBXW4, CDC7, RAB3IL1, SLC44A2, PKN2, TRIM7, FOXD2, ATP5F1D, PHIP, DLG4, SALL4, TMEM69, DPM3
